Preladenant
Homo sapiens, Enrichr library LINCS L1000 Chem Pert Consensus Sigs

Set type: genes differentially expressed after treatment with a drug or compound
Resource: https://maayanlab.cloud/sigcom-lincs/#/Download

Up-regulated or higher (246):
A2M, ABCC1, ACTA2, ACTC1, ACTG2, ACTN1, ADAT1, ADI1, ADM, AHCY, AIM2, AK4, AKR1B1, AKR1B10, ALDH3A2, ANXA1, AP1S2, APLNR, APOC2, AQP1, AQP3, ARMCX6, ATP10B, ATP2B4, AUTS2,
BAMBI, BEX1, CADM1, CALML3, CAPN3, CARMIL1, CASP2, CAV1, CCL22, CCNA2, CCNF, CCNG1, CD40, CD83, CDC42SE1, CDH1, CEACAM1, CEACAM5, CEACAM6, CEMIP, CEP57, CES1, CHI3L1, CHI3L2, CIAO3,
CKB, CLIC1, CLIP3, CNN1, CNN2, CNN3, COL6A1, COL6A2, COL6A3, COL9A2, COLEC12, CSRP2, CSTA, CXADR, CYB5R2, CYP1B1, CYP27B1, DBI, DCT, DEFB4A, DKK1, DMBT1, DOK5, DPYSL3, DRC9,
DSP, DUOX2, DYNC1I1, ECM1, EFNB2, EIF2S3, EIF5A, ENO2, ENPP2, EPHA4, ERGIC3, FABP7, FAM171A1, FBP1, FGR, FLNA, FLOT1, FTH1, GAD1, GJA1, GLO1, GNAS, GPM6B, GSTM5, GSTP1,
HACD1, HAS2, HAT1, HLA-DOB, HNRNPL, HPGD, HSP90AA1, HSPA8, IARS2, IDO1, IGFBP2, IGFBP5, IL13RA2, IL1RN, INA, ITGAE, ITGB4, JAG1, JAM2, KCNMB1, KRT13, KRT14, KRT15, KRT16, KRT17,
KRT5, KRT6A, KYNU, LAMP3, LMCD1, LMO3, LMOD1, LSM5, LTF, LUM, LY75, MAP1B, MARCKS, MCCC2, MEF2C, MEIS2, MLPH, MMP12, MMP3, MNAT1, MOXD1, MSX1, MUC5AC, MYBPC1, MYH11,
MYLK, MYO1B, NAV2, NEFH, NKX3-1, NPY, NQO1, NRN1, NT5E, NTRK2, NTS, ODC1, OXTR, PCP4, PDZRN3, PFN2, PGAM1, PHLDA1, PI3, PKP1, PLEKHJ1, PLPP3, PLSCR3, PNKP, PODXL,
POPDC3, PPL, PPP2CB, PRAME, PRPH, PRPS1, PRR3, RALY, RBM39, RBMS1, RCAN1, RELB, RGL1, RGS4, RPN2, RPS4Y1, RPS5, RREB1, S100A2, S100A3, S100A7, S100A8, SELL, SELP, SERPINB5,
SERPINE2, SET, SFN, SLC14A1, SLC1A1, SLC2A1, SLC2A5, SLC37A4, SMARCA1, SMC1A, SNAP25, SOX9, SPRED2, SPRR1A, SPRR1B, SPRR3, STAC, STATH, STAU1, STC1, STEAP1, TBC1D9, TIMP3, TMBIM6, TMEM14B,
TNC, TNFRSF21, TP63, TPM2, TPM4, TRIM16, TRIM29, TSPAN7, TUBB, TYR, UBE2C, UBE2J1, VCL, VSNL1, WIF1, WNT5A, WNT5B, WWOX, WWTR1, XRCC5, ZNF423

Down-regulated or lower (246):
MT1E PXDN OXR1 CD14 NOTCH2NLA PKN1 SLC3A1 ZNF160 NADK FUT1 STAB1 SLC12A2 PROCR BIRC2 FCER1A NRIP1 TYROBP PSAP PLIN2 CASP3 PDK4 HCLS1 TES DDA1 PNMA8A
MGLL ADH1B SPINK1 TAOK3 NVL TMEM267 FGD6 SYBU CEBPA SCAF4 FASTKD5 ATP8B1 TGFBR2 SFRP4 HPSE ZNF586 SRGN SPATA7 DPP4 GASK1B TST CILP HTATIP2 ZNF83 TLR3
TRIM22 PIM1 ZDHHC11 HIP1R CTSA SMPDL3A PNPLA6 ZNF544 CYFIP2 ESM1 GPER1 HOOK1 AGRN PRKX MT1H HOXB6 RNASE1 HLA-DPB1 EFNA1 ARHGDIB C1QB CCN3 SPON1 ZNF468 HSPB8
GNPTAB CD36 S100P TXNIP RGCC RABAC1 PEG10 EEF1D BIRC3 RAC2 TSPAN12 CLU LY6E NOX4 MT1HL1 ENPEP AOX1 PRKAR2B CLIP2 SLC24A3 ATP8B4 WASHC4 DNAJB6 DEGS1 DNAJB14
KRT8 CLDN3 F2RL1 NR2F2 PDGFRL HOXC6 HOXB2 SGCE SPON2 JUND PRSS8 CRY1 ASPN MAP3K8 CEP170 PDZD2 SERPING1 PIK3C2B MCOLN1 C1QA ANGPTL4 CD55 RBP4 FOXJ3 WASL
GUCY1A1 HBP1 SCNN1A RPRD2 TMPRSS3 SOX11 SNRK TOB1 NDUFS6 HLF ITGB6 ZNF277 FIS1 RGS2 IL32 CAVIN2 PCNA BSG MCUB FBXL14 FBN2 VTCN1 LACTB2 INPP5A ANKRD36
RABGAP1L SCGB1D2 RGS16 TMEM176B NPTX2 OMD SLC19A2 SLC38A1 ZNF721 CPM NETO2 PEX11A RUFY3 PTGER4 TMT1A EPB41L3 NFE2 C1QTNF3 CRABP1 C3 ASS1 CAPN1 SAMSN1 CPT1A RGS5
PDGFD CXCL14 MAP9 HSPA4L ANXA3 HOPX GDF15 ERBB3 PHACTR2 TTC39A CPA3 ADH1C PON2 GSN PAWR COMP ACSL1 AREG PTGS1 ARHGEF7 PPARG EXOSC4 POGLUT2 PPM1D ABCG1
PLAAT3 IFIT1 ADIPOQ NFKBIE TRAM1 TRIB3 PLCL2 ZBTB20 DUSP1 CTSD CLPX FPR3 C5AR1 GNLY SIRT3 WT1 WASF1 DOCK4 COL10A1 TLR4 SLC30A1 NR4A2 SGK1 GBP2 LPCAT1
RARRES2 KRT18 DDX39A GCH1 ABCB1 ANPEP PELI1 CDC20 AHR GSTT1 HSPA6 OLR1 PLEKHA1 CDS1 UGCG TIMM9 ADARB1 ADGRF5 RAB20 NNMT SLC16A6
